Set: CPC006 EFO27 6H-BRD-A31107743-0.09
Species: Homo sapiens
Database: Enrichr library LINCS L1000 Chem Pert
Set type: genes differentially expressed after treatment with a drug or compound
Resource: https://clue.io/

Up-regulated or higher (116):
ABCA5, ABR, ADAP1, ADH5, AHNAK, AHR, AK2, ANAPC13, AP1M2, ASRGL1, ATP11A, ATP2C1, ATPAF2, ATXN10, BAHCC1, BAP1, BCKDK, BCR, BICC1, BIRC3, C2CD5, C5, CALM1, CAPN10, CCDC25,
CCL25, CDADC1, CDHR1, CENPS, CHD7, CHEK1, CLCNKB, CLN5, COPS7A, CRB1, CRLF3, CSF2RA, CTRB2, CYB5A, DNAH9, DOCK6, DSCR4, DYNC2LI1, ECD, EFNB1, ERBIN, ERC2, ERLIN1, FSCN1, GAS2,
GRM4, HAVCR1, HSD17B11, IFNA2, IGFALS, IGFBP1, IL22RA1, ITSN2, MAIP1, MAP2K7, MNAT1, NOL3, NOP14-AS1, NPEPL1, PHKB, PKLR, PLSCR2, PLSCR4, PLXDC1, PLXNA1, PLXNB1, PODXL, POLR1HASP, POP5, PPP1R14B,
PRL, PRX, PTPRF, PUM2, RASGRF1, REEP4, RFPL2, RFX1, RGS5, RIMS2, RNASEH2A, RPA1, RPL18, RREB1, SERPINB13, SERPINB3, SIKE1, SLC22A1, SLC29A1, SLC30A10, SLC38A6, SLC3A2, SOD2, SPATA6, SPINK2,
SPPL2B, SQLE, SRC, SRPK3, SSBP2, SSTR3, SZRD1, TMED10, UTP25, ZNF839, ZNF84, ZNF93, ZNHIT1, ZNRF4, ZP2, ZRSR2

Down-regulated or lower (45):
ZNF10, NNT, CCT2, MIR9-1HG, NRIP1, ASGR2, GABRR2, DKFZP434A062, ARSD, SESN1, CYP1A2, CXCL2, APOBEC3A, COPZ1, PTMA, ARID1A, ZNF821, CD44, CD7, DNAAF2, ATN1, YWHAH-AS1, FZD7, ZNF862, MTCL1,
AKR7A3, PPIE, MAPKBP1, DNTTIP2, PRDM2, SEC23A, CUL3, BMP3, LAX1, PSD4, STX1A, CCNC, DNAH3, FBXO5, BAIAP3, PPP1R7, ABCC3, AIF1, DLGAP1, ATP9A
